Gene list: Capivasertib_NCI-H661
Species: Homo sapiens
Database: Harmonizome dataset Tahoe Therapeutics Tahoe 100M Perturbation Atlas
Description: Capivasertib perturbation in NCI-H661 cell line (Tahoe Therapeutics)
Set type: drug perturbation
Association: gene-drug perturbation associations by differential expression of gene following drug perturbation
Measurement: gene expression by RNA-seq

Increased expression (100):
ZNF292 ZC3HAV1 KMT2C FNDC3B TSC22D2 HDAC9 ZEB2 STRN3 NCOA2 B4GALT5 PARD3B PLPP1 JMJD1C DSCAM NFKBIA NCKAP1 RERE ARID1A ITGAV RCOR1 MAP4K4 TRAK1 PUM1 SAMD4A POLR2A
GLS2 CDH10 SMYD3 RPS12 CDH19 ZFAND3 IMMP2L GULP1 PICALM RIGI PRTG PGAP1 FNDC3A IGF2BP3 PCDH18 SRPK2 CAMKMT ACSL3 KDM6A RPS6KC1 TAS2R14 ERBB4 PTBP2 TMEM165 BMPR1A
COL5A2 ARID4B FAF1 SUPT5H KDM3A KMT2E NFIA IGF2BP2 NHSL1 XPO1 CNOT1 MB21D2 WSB1 RAPGEF2 HIVEP2 APLP2 FIGN YAP1 REV3L YWHAQ PUM2 OPHN1 ACTN4 SMG7 NF1
RBM20 ANKRD33B NIPBL RTN4 ARID2 EXT1 HS3ST5 OASL ENAH BRWD1 ARB2A CUX1 VPS13B GOLPH3 RPL37A TTC28 ZC3H12B VAPA MBD5 ELF2 PLEKHB2 CDC14A RAB3GAP1 SPAG9 ATXN2

Decreased expression (100):
VIM, COL11A1, PTMA, GPC3, TMSB10, HSPD1, HSPA5, CTNNA2, CADM2, CTNNA3, HSP90AB1, HSP90AA1, MAP4, EMP1, CDH6, PRKDC, MRPS30, RAI1, HMGB1, RPS6, PEG10, TMSB4X, HSP90B1, YWHAB, HMGA1,
COL3A1, HNRNPU, NUCKS1, ALDH1A1, MKI67, ITGB1, SNX6, PCDH9, H1-0, ZNF217, LSM14A, PPP1R12A, SLIT2, SOX5, PCDH7, TUBA1B, HSPB1, PSMA7, CANX, NPM1, BACH2, RPL31, MARCKS, CKAP5, RPL7,
TXNRD1, MYL12B, DMD, PABPC1, PCLO, LMAN1, TRIM2, GNAS, HMGA2, CBX3, MDK, TPX2, TENM3, RSL1D1, AHNAK, DAG1, SON, HNRNPR, PTGES3, RPS24, TOP2A, TPM4, FRY, YWHAZ, LHFPL6,
CLTC, PARD6B, ZFR, RPS8, APOE, YBX1, LDHA, AKAP12, RPL35A, RPL5, ILF3, IRF2BP2, CEP350, MPG, PKM, EIF1, CALM2, FST, CKAP2, SORBS2, FTL, TENM2, PLEKHA5, RPL34, TCEA1
